# SMIM12

Organism: Homo sapiens
Source: CM4AI KOLF21J CRISPRi Gene Perturbation Atlas, Harmonizome

Up-regulated genes (262):
ACER1, ADAM7, AHCTF1, ALDOC, AMER3, APOL1, ARHGAP21, ARMCX5-GPRASP2, ASAH2, ASIC4, ATAT1, ATM, AWAT1, BAHCC1, BSX, C10orf67, C1orf202, C8orf74, CA9, CALHM2, CAMK2A, CCDC70, CD28, CD93, CDCA8,
CDHR4, CDK9, CFAP126, CFAP65, CH25H, CHD2, CLCNKA, CLDN14, CLEC18A, CLEC20A, CLEC2A, CLPTM1, COX8C, COXFA4L2, CPLX1, CPLX4, CRYBA1, CRYGB, CTAGE15, CYP2C18, CYP2E1, DDTL, DEFB107B, DES, DHRS7C,
DPM2, DRP2, DUXB, EDN1, ELOVL7, EMC6, EPHX2, ERICH3, ERVW-1, ESM1, EZHIP, FADS1, FAM107A, FAM120B, FBXL22, FBXO39, FBXW12, FCGRT, FGD2, FIMP1, FMO2, FNDC9, FOXG1, FSCN3, GAGE10,
GALK2, GALNT5, GARIN6, GDNF, GLG1, GLIPR1L2, GNAT2, GOLGA6B, GPATCH2, GPR61, GPR75, GRM6, GUCY1A1, GUK1, GYPB, HES2, HES4, HGD, HIGD2B, HLA-DPA1, HMG20B, HOXC10, HPD, HSPA8, HTR1B,
HYPK, IFNK, IGF1R, IKZF1, IL16, IL33, IMPA2, INCA1, ISLR, ITGAX, KCNA6, KCNJ1, KCNJ9, KCNK16, KCNN4, KIAA1755, KL, KLF2, KLHDC8B, KLHL21, KLRG1, KYNU, LAIR1, LCN12, LGALS7B,
LLGL1, LRRC42, MAEL, MEIKIN, MEOX1, MEOX2, METTL8, MIEF2, MINDY4B, MOB3C, MOS, MPZL2, MRPL18, MRPL22, MRPL28, MS4A15, MSANTD5, MT1G, MTRF1, MUC20, MYH13, MYMK, MYO1A, MYOZ2, NAPG,
NCCRP1, NDRG1, NDST4, NGB, NGF, NIF3L1, NIPAL4, NKX2-6, NKX2-8, NMD3, NOTCH3, NPPA, NR1H4, NR4A3, NRTN, NT5E, NUTM2A, NXT1, OGFR, OIT3, OR13H1, OR1C1, OR2AG2, OR51M1, OSR1,
PADI1, PAG1, PAPOLA, PDF, PDYN, PENK, PHACTR3, PI4K2B, PKP1, PLAAT2, PLCZ1, PLN, PNLIPRP1, PPEF2, PPID, PPP1R3G, PROX2, PROZ, PRSS41, PTGIR, PTPN22, RASAL3, RDH16, RHCE, RNF43,
ROPN1B, RTP4, SBK3, SEL1L3, SFRP5, SFTPD, SHANK1, SHCBP1L, SKOR1, SLC22A11, SLC23A3, SLC52A3, SLC68A1, SLC75A1, SLC9A2, SMLR1, SOX1, SPAG8, SPATA22, SPDEF, SPMIP3, SRGN, SRMS, SSBP3, STARD9,
SULT2A1, SZT2, TACSTD2, TBC1D28, TCF23, TCN1, TDRD9, TGIF1, TGM4, TGM7, THEM5, TMEM168, TMEM176A, TMEM215, TMEM221, TMEM71, TMEM86B, TMEM88, TNFSF9, TP63, TRAF3IP3, TRPM1, TTC24, TUBB6, TXNDC5,
UCN, UPK1B, UPK3B, USP13, VPS18, VWA3B, WDHD1, WDR97, WEE2, XCL1, XKR3, ZNF503
